Finasteride_NCI-H460
Homo sapiens, Harmonizome dataset Tahoe Therapeutics Tahoe 100M Perturbation Atlas

Finasteride perturbation in NCI-H460 cell line (Tahoe Therapeutics)

Set type: drug perturbation
Association: gene-drug perturbation associations by differential expression of gene following drug perturbation
Measurement: gene expression by RNA-seq

Increased expression (100):
- GBE1 (1,4-alpha-glucan branching enzyme 1)
- EEF2 (eukaryotic translation elongation factor 2)
- IGFBP3 (insulin like growth factor binding protein 3)
- LIMCH1 (LIM and calponin homology domains 1)
- HSP90B1 (heat shock protein 90 beta family member 1)
- FTH1 (ferritin heavy chain 1)
- NAMPT (nicotinamide phosphoribosyltransferase)
- HSP90AB1 (heat shock protein 90 alpha family class B member 1)
- FNDC3B (fibronectin type III domain containing 3B)
- MGAT5 (alpha-1,6-mannosylglycoprotein 6-beta-N-acetylglucosaminyltransferase)
- EEF1A1 (eukaryotic translation elongation factor 1 alpha 1)
- CRIM1 (cysteine rich transmembrane BMP regulator 1)
- MCL1 (MCL1 apoptosis regulator, BCL2 family member)
- KDM6A (lysine demethylase 6A)
- PDIA6 (protein disulfide isomerase family A member 6)
- KMT2C (lysine methyltransferase 2C)
- P4HB (prolyl 4-hydroxylase subunit beta)
- EPB41L3 (erythrocyte membrane protein band 4.1 like 3)
- TRIO (trio Rho guanine nucleotide exchange factor)
- SPAG9 (sperm associated antigen 9)
- CANX (calnexin)
- NPM1 (nucleophosmin 1)
- MAP4K4 (mitogen-activated protein kinase kinase kinase kinase 4)
- WDR43 (WD repeat domain 43)
- GOLGA4 (golgin A4)
- ERRFI1 (ERBB receptor feedback inhibitor 1)
- TPM3 (tropomyosin 3)
- ESYT2 (extended synaptotagmin 2)
- DNER (delta/notch like EGF repeat containing)
- SPTBN1 (spectrin beta, non-erythrocytic 1)
- ITPRID2 (ITPR interacting domain containing 2)
- GPRC5A (G protein-coupled receptor class C group 5 member A)
- ANKRD11 (ankyrin repeat domain 11)
- B2M (beta-2-microglobulin)
- MSN (moesin)
- HNRNPA1 (heterogeneous nuclear ribonucleoprotein A1)
- KMT2E (lysine methyltransferase 2E (inactive))
- BZW1 (basic leucine zipper and W2 domains 1)
- PRRC2C (proline rich coiled-coil 2C)
- NUP58 (nucleoporin 58)
- CTBP2 (C-terminal binding protein 2)
- AKAP13 (A-kinase anchoring protein 13)
- ENO1 (enolase 1)
- PABPC1 (poly(A) binding protein cytoplasmic 1)
- HIVEP2 (HIVEP zinc finger 2)
- FAM13A (family with sequence similarity 13 member A)
- RPL26 (ribosomal protein L26)
- SRRM2 (serine/arginine repetitive matrix 2)
- SUCO (SUN domain containing ossification factor)
- NBAS (NBAS subunit of NRZ tethering complex)
- HSPA9 (heat shock protein family A (Hsp70) member 9)
- FLNB (filamin B)
- CHD1 (chromodomain helicase DNA binding protein 1)
- ZFAND3 (zinc finger AN1-type containing 3)
- RTN4 (reticulon 4)
- HSPA5 (heat shock protein family A (Hsp70) member 5)
- NCAM1 (neural cell adhesion molecule 1)
- MATR3 (matrin 3)
- SMOC1 (SPARC related modular calcium binding 1)
- RPL3 (ribosomal protein L3)
- UBA6 (ubiquitin like modifier activating enzyme 6)
- SOD2 (superoxide dismutase 2)
- STC1 (stanniocalcin 1)
- TNFAIP3 (TNF alpha induced protein 3)
- PCBP2 (poly(rC) binding protein 2)
- EFNA5 (ephrin A5)
- COL4A6 (collagen type IV alpha 6 chain)
- HELZ (helicase with zinc finger)
- ERO1A (endoplasmic reticulum oxidoreductase 1 alpha)
- CAMTA1 (calmodulin binding transcription activator 1)
- TNIP1 (TNFAIP3 interacting protein 1)
- ZC3H11A (zinc finger CCCH-type containing 11A)
- SRGAP1 (SLIT-ROBO Rho GTPase activating protein 1)
- GFPT1 (glutamine--fructose-6-phosphate transaminase 1)
- COPA (coat protein complex I subunit alpha)
- TENT5A (terminal nucleotidyltransferase 5A)
- DCBLD2 (discoidin, CUB and LCCL domain containing 2)
- BNIP3 (BCL2 interacting protein 3)
- RNF145 (ring finger protein 145)
- USP9X (ubiquitin specific peptidase 9 X-linked)
- DYNC1H1 (dynein cytoplasmic 1 heavy chain 1)
- RPS18 (ribosomal protein S18)
- ATP13A3 (ATPase 13A3)
- HSPA8 (heat shock protein family A (Hsp70) member 8)
- UBR4 (ubiquitin protein ligase E3 component n-recognin 4)
- EIF3A (eukaryotic translation initiation factor 3 subunit A)
- ELL2 (elongation factor for RNA polymerase II 2)
- HNRNPU (heterogeneous nuclear ribonucleoprotein U)
- AGAP1 (ArfGAP with GTPase domain, ankyrin repeat and PH domain 1)
- UBC (ubiquitin C)
- FLNA (filamin A)
- UBAP2L (ubiquitin associated protein 2 like)
- RHOA (ras homolog family member A)
- ASCC3 (activating signal cointegrator 1 complex subunit 3)
- USP34 (ubiquitin specific peptidase 34)
- FMNL2 (formin like 2)
- ZNF292 (zinc finger protein 292)
- CLTC (clathrin heavy chain)
- PSME4 (proteasome activator subunit 4)
- CXCL8 (C-X-C motif chemokine ligand 8)

Decreased expression (100):
- CD55 (CD55 molecule (Cromer blood group))
- PDE4D (phosphodiesterase 4D)
- TMSB10 (thymosin beta 10)
- CYP1B1 (cytochrome P450 family 1 subfamily B member 1)
- SLC7A2 (solute carrier family 7 member 2)
- P3H2 (prolyl 3-hydroxylase 2)
- NCOA7 (nuclear receptor coactivator 7)
- DPP10 (dipeptidyl peptidase like 10)
- RPS24 (ribosomal protein S24)
- GAPDH (glyceraldehyde-3-phosphate dehydrogenase)
- RPLP1 (ribosomal protein lateral stalk subunit P1)
- GNAS (GNAS complex locus)
- NALF1 (NALCN channel auxiliary factor 1)
- COL5A2 (collagen type V alpha 2 chain)
- SLC7A11 (solute carrier family 7 member 11)
- SLC39A8 (solute carrier family 39 member 8)
- NUCKS1 (nuclear casein kinase and cyclin dependent kinase substrate 1)
- WSB1 (WD repeat and SOCS box containing 1)
- PDLIM5 (PDZ and LIM domain 5)
- MT2A (metallothionein 2A)
- COL8A1 (collagen type VIII alpha 1 chain)
- RPL35A (ribosomal protein L35a)
- GDA (guanine deaminase)
- FTL (ferritin light chain)
- TM4SF1 (transmembrane 4 L six family member 1)
- TGFBI (transforming growth factor beta induced)
- RPS19 (ribosomal protein S19)
- SOX4 (SRY-box transcription factor 4)
- RPL31 (ribosomal protein L31)
- PM20D1 (peptidase M20 domain containing 1)
- RPL36 (ribosomal protein L36)
- PDE3A (phosphodiesterase 3A)
- RPL34 (ribosomal protein L34)
- COL4A5 (collagen type IV alpha 5 chain)
- RPLP2 (ribosomal protein lateral stalk subunit P2)
- RPL9 (ribosomal protein L9)
- TPT1 (tumor protein, translationally-controlled 1)
- SPOCK1 (SPARC (osteonectin), cwcv and kazal like domains proteoglycan 1)
- PLEKHA5 (pleckstrin homology domain containing A5)
- ABCC2 (ATP binding cassette subfamily C member 2)
- RPL23 (ribosomal protein L23)
- RTN1 (reticulon 1)
- RPL38 (ribosomal protein L38)
- PALLD (palladin, cytoskeletal associated protein)
- AGTPBP1 (ATP/GTP binding carboxypeptidase 1)
- SMYD3 (SET and MYND domain containing 3)
- EGR1 (early growth response 1)
- SEMA3A (semaphorin 3A)
- SMAD2 (SMAD family member 2)
- ASPH (aspartate beta-hydroxylase)
- PBX1 (PBX homeobox 1)
- RPS8 (ribosomal protein S8)
- RPL19 (ribosomal protein L19)
- PITPNC1 (phosphatidylinositol transfer protein cytoplasmic 1)
- SLC38A2 (solute carrier family 38 member 2)
- RPS29 (ribosomal protein S29)
- S100A6 (S100 calcium binding protein A6)
- RPS21 (ribosomal protein S21)
- PRKAA2 (protein kinase AMP-activated catalytic subunit alpha 2)
- NR4A3 (nuclear receptor subfamily 4 group A member 3)
- SRGN (serglycin)
- BPTF (bromodomain PHD finger transcription factor)
- ANK3 (ankyrin 3)
- RPL36A (ribosomal protein L36a)
- PRKD3 (protein kinase D3)
- QPCT (glutaminyl-peptide cyclotransferase)
- S100A10 (S100 calcium binding protein A10)
- OSMR (oncostatin M receptor)
- SLC25A37 (solute carrier family 25 member 37)
- BASP1 (brain abundant membrane attached signal protein 1)
- NTN4 (netrin 4)
- ALPK2 (alpha kinase 2)
- PDE1A (phosphodiesterase 1A)
- YBX3 (Y-box binding protein 3)
- PLCB1 (phospholipase C beta 1)
- RHOB (ras homolog family member B)
- ATXN1 (ataxin 1)
- ANTXR1 (ANTXR cell adhesion molecule 1)
- RPL32 (ribosomal protein L32)
- CD109 (CD109 molecule)
- HLA-B (major histocompatibility complex, class I, B)
- KYNU (kynureninase)
- HMGB1 (high mobility group box 1)
- VIM (vimentin)
- KIAA0825 (KIAA0825)
- RPS27A (ribosomal protein S27a)
- TBC1D19 (TBC1 domain family member 19)
- RPS28 (ribosomal protein S28)
- RPS27 (ribosomal protein S27)
- TENM3 (teneurin transmembrane protein 3)
- ARL6IP1 (ARL6 interacting reticulophagy regulator 1)
- DNAH14 (dynein axonemal heavy chain 14)
- RPS25 (ribosomal protein S25)
- PRKN (parkin RBR E3 ubiquitin protein ligase)
- RPL37A (ribosomal protein L37a)
- PTMA (prothymosin alpha)
- TRIM56 (tripartite motif containing 56)
- RPL13A (ribosomal protein L13a)
- UQCRB (ubiquinol-cytochrome c reductase binding protein)
- EPHA4 (EPH receptor A4)
